LJP007 HT29 24H-FR-180204-3.33
Homo sapiens, Enrichr library LINCS L1000 Chem Pert

Set type: genes differentially expressed after treatment with a drug or compound
Resource: https://clue.io/

Up-regulated or higher (33):
ALDH1A1, ALDH2, ANK3, CDC25A, CTSC, EPS8, F2RL1, FXYD2, GSTA4, HERPUD1, HP, IGHD, MYO5C, NDRG2, PDLIM5, PDZK1IP1, PI3, PTCH1, PTGDS, PXMP2, SCG5, SCYL3, SEL1L3, SELENBP1, SERPINA1,
SLC4A4, SPON2, SQOR, TAX1BP3, TNFSF13, TP53, TSPAN7, USP22

Down-regulated or lower (45):
- ACTG2 (actin gamma 2, smooth muscle)
- APOE (apolipoprotein E)
- ARL4C (ARF like GTPase 4C)
- BASP1 (brain abundant membrane attached signal protein 1)
- BHLHE41 (basic helix-loop-helix family member e41)
- CD24 (CD24 molecule)
- CD74 (CD74 molecule)
- CLC (Charcot-Leyden crystal galectin)
- CNN3 (calponin 3)
- COL4A5 (collagen type IV alpha 5 chain)
- CRELD2 (CRELD disulfide isomerase 2)
- CSRP2 (cysteine and glycine rich protein 2)
- GCLC (glutamate-cysteine ligase catalytic subunit)
- HLA-DPA1 (major histocompatibility complex, class II, DP alpha 1)
- HLA-DQA1 (major histocompatibility complex, class II, DQ alpha 1)
- HLA-DRA (major histocompatibility complex, class II, DR alpha)
- HLA-DRB1 (major histocompatibility complex, class II, DR beta 1)
- HSPA6 (heat shock protein family A (Hsp70) member 6)
- IFI16 (interferon gamma inducible protein 16)
- IGF2BP3 (insulin like growth factor 2 mRNA binding protein 3)
- IPO13 (importin 13)
- KCNN4 (potassium calcium-activated channel subfamily N member 4)
- LAPTM5 (lysosomal protein transmembrane 5)
- LEF1 (lymphoid enhancer binding factor 1)
- MEIS2 (Meis homeobox 2)
- MELK (maternal embryonic leucine zipper kinase)
- NIBAN1 (niban apoptosis regulator 1)
- NR1H2 (nuclear receptor subfamily 1 group H member 2)
- P4HA1 (prolyl 4-hydroxylase subunit alpha 1)
- PBX3 (PBX homeobox 3)
- PDLIM1 (PDZ and LIM domain 1)
- PEG10 (paternally expressed 10)
- PLN (phospholamban)
- PRAME (PRAME nuclear receptor transcriptional regulator)
- RGCC (regulator of cell cycle)
- RGS2 (regulator of G protein signaling 2)
- SDC4 (syndecan 4)
- SEMA3C (semaphorin 3C)
- SHB (SH2 domain containing adaptor protein B)
- STC1 (stanniocalcin 1)
- TBX3 (T-box transcription factor 3)
- TCFL5 (transcription factor like 5)
- TMEM158 (transmembrane protein 158)
- VEGFA (vascular endothelial growth factor A)
- ZNF395 (zinc finger protein 395)
